Set: F2R knockdown 96h MCF7
Species: Homo sapiens
Database: Enrichr library L1000 Kinase and GPCR Perturbations
Set type: genes differentially expressed after knockdown, knockout, mutation or overexpression of the named gene
Resource: https://clue.io/

Up-regulated or higher (300):
ADISSP, TNS1, PFKFB4, ALPK1, EXTL1, RXFP3, H2AC4, KIAA0319L, OR3A1, HLA-DQB2, RPL32, IRF8, GPR4, ZBTB25, SLC9A3, LOC100507424, PPP1R9A, LST1, GPR173, RPS19, RCVRN, PTPN7, PRDM9, ADCY1, FGF22,
SHH, SLC3A2, PMFBP1, NCAPH2, CCDC82, KCNE1, RNF185, KAT2A, KLHL21, TTC1, PTAFR, PRLR, P2RX6, DPH5, RAD17, PCDHGA8, FKBPL, NMUR1, SDHB, CSH1, CSH2, SULT1C2, RTCA, MRPS18A, ENY2,
NEUROG1, PTRH2, ZPR1P1, PRB4, DNAI7, KEAP1, TRMT1, AP4S1, MBNL3, ENTREP2, RPL21, WBP1L, APOE, IGHA1, NBR2, ABCC6, TTYH1, MTNR1B, APOC1, TRPM3, MC3R, UNC50, OGA, ADCY2, RAB40AL,
NTN3, TBC1D15, IGLV6-57, SRPX2, RAD9A, RNGTT, RBM28, WDR74, FKBP14, BIN3-IT1, GABRB2, GPNMB, CPM, CXCR2, C22orf31, SBNO2, APOO, ALX4, BBOX1, AGRP, EPM2A, VAV1, SPTBN2, HDAC6, UBE2K,
FLJ20712, CIB2, PDE6A, ZC3H7B, MICA, SF3B2, KDM5A, LOC100507164, CBR1, ZNF334, CDSN, C1orf54, EPN2, VPS35L, USE1, ADAMTS13, CA12, E4F1, ZNF280B, MTHFD2L, HIPK3, SYT12, SNRNP25, TRPM2, HAP1,
DDX17, CCR3, ECHDC1, GJA8, SAFB, RUSC2, ELP6, CHST8, TBC1D12, MTHFR, ZKSCAN1, PEX11A, OSBP, SLC16A4, KSR1, FGFR1, ABHD18, RREB1, UQCC1, CCDC85B, PDIA2, POU2F3, NPAS1, HOXA3, FBXW10B,
MAU2, DESI1, PPP4R2, UNC119, ZNF839, PDE7B, CREM, GRIN1, ECSIT, KCNJ5, DRD5, RSPH14, PIN1P1, B9D1, CHPT1, CFAP74, JAK3, PSMB1, CYP2R1, MRNIP, GPD1, ACSM1, TM2D3, FGF20, CDKL5,
ARFGAP3, PCYT1B, IL9, ABCG2, RBM4, NDST1, MAPKAPK5-AS1, WNT2B, NRL, ERICH1, NPY6RP, PYROXD1, RRP8, CCDC40, DTX3, HMGA2, SLTM, TARS2, MS4A2, BMP8A, GAS8-AS1, TRBC2, ST8SIA4, H2AC18, KLHL1,
GDF5, REM1, LATS1, MRPL16, SIKE1, ESPN, PIK3R3, ZNF154, WNT3, ASMTL-AS1, RASL12, CDC42EP1, TMEM45A, NAGPA, ERN1, HNRNPM, KLK14, STX11, EMC2, ARHGEF10L, RSL24D1, RPL23AP53, DEF8, SH2B2, SCIN,
UCHL5, ZNRF4, RABGGTA, OSM, DBP, HEXA, KIF3B, ZNF446, MSRA, PAFAH1B2, TFDP2, BTK, BNIP3, AARS1, PMVK, DHX29, CA7, SLC39A6, NAA40, LGMN, HS6ST1, ARSD, PCDHA9, ADAMTS12, TRIM45,
MAPK4, CHMP5, PRPSAP2, CRHR1, ZSCAN31, CERK, ADSL, NR2F6, CHST5, VWA7, TREM2, RPS12, EGLN2, TBCD, NGLY1, TUBAL3, CUL9, SCARA3, SPTLC3, HSPA13, KIF25, EML3, KRT19P2, FBXO22, LLPH,
ADARB2, EIF2B5, GRID2, NDUFB6, KRT8, APOBR, DRD2, CASS4, CENPC, TAAR3P, DNAJB12, VAMP4, LRRC3, DKFZP434A062, PRDM8, NCF4, IFT56, NAPG, TSFM, NOS1, IREB2, SMPD2, SNTG2, PPCS, KCNK15

Down-regulated or lower (300):
CUX2, ITFG1, AFAP1, PPP6R1, UPK1A, PPP1R2C, NEFL, PRRC2B, BCL7B, GNAS, CARD10, MAN2C1, NAV2, MOSPD3, LIMK1, TRAV8-3, EIF4G2, ZWILCH, SLC5A6, GDF15, FBXO21, CDC25A, RNF32, CBS, SOSTDC1,
SRR, MKS1, SLC61A1, TGIF2, DNASE1, KYAT1, ASIC3, GPR161, RPS10, DCUN1D4, CSN2, RAB2A, TTC3, HNRNPA0, KLHL20, MGAT4C, MAGEB4, C10orf88, AGL, MON2, NR1H2, ACTN3, ZNF273, PRKCA, ZNF197,
TSSK1B, PEX1, OR12D3, SPATA31C2, MAFB, CYP3A43, FLT3LG, DGCR11, ZNF248, GAGE1, RANBP10, RHBG, MED14, TRPC1, MAP1A, MCM4, TCL6, RFC5, PAIP1, CAPN11, GYG1, TFDP3, ANKRD2, ASIP, RASA4,
CDK13, ERBB3, OTC, GYS2, SLCO1B1, GRIN2B, FAM149B1, SETD4, ZNF132, ALKBH1, RNF186, PCDHA2, GNA11, PCYOX1L, RRH, MYOD1, CNMD, ARAP2, AGFG2, SPTLC1, CYP2C8, AAGAB, TMEM109, EIF2AK1, TMEM39B,
PTPN1, C5orf22, PVT1, BLCAP, CLIC4, CA5B, GOSR2, MAGEC2, GTF3C4, SH3PXD2A, RNPEPL1, FRS3, TAS2R7, GDAP2, LGALS14, PAGE1, LDLR, PCDHGB5, CACNB3, CDH20, RPS29, ACTL6B, LUZP1, LHX5, DVL3,
CDIPT, SETD2, MYH14, SLC9A5, CACNA1S, ABITRAM, CUL2, PROZ, RPL34, PCDHA10, ALDH8A1, EIF5, H1-4, KDELR2, ZNF202, NRF1, MOBP, AKT3, TBX5, HELLS, ZNF142, TRBV10-2, MBL1P, OVOL2, LMOD1,
KLHDC10, EPCIP, FBXO38, LPA, IQCE, DNAJC6, CASP2, KLHL18, FEZ1, KANSL1L, SPAG4, PAN2, CBX5, PYCR1, POLQ, NOD2, DCP1A, MRPS35, SLC9D1, FOXE3, SS18L1, IFNA10, GRIP1, TNKS, CHD7,
MBOAT7, C2orf72, MON1B, DNAJC7, ZDHHC13, LIM2, FRMD4B, ENSA, NR2F2, CHRNA4, PRY, RPL7A, SLC19A4P, KLHL28, GTF2IRD1, ZNF696, H2AC15, CBX2, ULK4, HCN2, KIF20B, RPL27, RC3H2, ZNF623, WNK1,
WNT8B, COX6C, CDK4, ZCCHC14, ZNF257, WIPF2, CAPNS1, GSN-AS1, CEP85, PSMD7, RPS15A, MAGI1, OR10H1, IVNS1ABP, TUB, SMARCC2, NYX, TAF6, BLVRA, OR51E2, TUT7, RBM15B, POGK, GNL3LP1, ADRA1A,
PHF20L1, GFOD2, ZNF79, STAT2, PLEKHG3, KHDC1L, HMGCS1, PXN, GPSM3, ZFP69B, ANGPTL3, ZNF510, TRIM32, CCL22, SLC44A1, NRBP1, CPSF1, BMP8B, EPHX3, RBM25, GPR3, AAK1, GABRQ, UNC119B, EEF1A1,
RARS1, RABGAP1, RNF220, EIF4EBP2, DZIP1, C2orf42, RIF1, RABL6, BMP7, MIER2, PARP1, HIGD2A, RPS24, WDCP, BMPR1A, ADAM11, ONECUT2, MYL3, TEX28, STK25, ATP5MC2, MSLN, RAP2B, GRM1, SHBG,
PAK1, BTBD8, CSNK1G1, DOLPP1, CEACAM21, LMO7, GORASP1, IGF2R, TRGV5, ALS2CL, SORT1, RAB25, RPS4X, SIK2, MAGEB3, KIF13A, AKIRIN2-AS1, PKNOX1, GATA3, NPAT, CD8B, GPR19, OAZ1, NUP214, MID2
